# Penfluridol_LS 180

Organism: Homo sapiens
Source: Harmonizome dataset Tahoe Therapeutics Tahoe 100M Perturbation Atlas
Set type: drug perturbation
Association: gene-drug perturbation associations by differential expression of gene following drug perturbation
Measurement: gene expression by RNA-seq

Penfluridol perturbation in LS 180 cell line (Tahoe Therapeutics)

Increased expression (100):
HSPA5, EREG, MDM2, WAC, FAM13A, RNF145, MED13L, TNFRSF10B, SLC7A11, PGK1, GARS1, KDM3A, PPP2R2A, NAMPT, HSP90AB1, DSCAM, ANKRD11, RAB3GAP1, ZFAND3, CTNNB1, FTH1, GFPT1, RBM39, NUP58, RNF43,
TFG, PTMA, EEF1A1, KMT2E, PUM1, PUM2, TMSB4X, ZNF292, ENO1, RAB1A, NCKAP1, UBA6, MATR3, USP3, TRA2A, KDM6A, TXNIP, YME1L1, HSPA9, WDR43, FNDC3B, H2AC6, UBE2D3, CNOT1, MBNL2,
FNBP1L, STT3B, SLC25A36, BTAF1, PSMD14, FXR1, RBPJ, DHX15, DYRK1A, MYH9, CDC73, CCNL1, GPHN, CCNY, GOLGA4, MARCHF6, DDIT4, COPA, NPM1, HIF1A, TNKS, NEK7, CANX, EPS8, TAF1D,
STRN3, CDPF1, GPRC5A, HNRNPA2B1, EWSR1, RPLP0, HNRNPH1, PABPC1, FBXW7, COG5, ADAM17, GSK3B, ESRP1, TFRC, GPCPD1, EEF2, YTHDC1, XPO1, RLF, AFDN, YWHAZ, SERINC5, CTBP2, ZMYM2, PCBP2

Decreased expression (100):
GAPDH, SLC12A2, CD55, NPSR1, MUC6, MYO1E, MUC5AC, ITGA6, GREB1L, EZR, ATP1B1, TPT1, LMO7, RPS2, ANTXR2, PITPNC1, FLNB, FAT1, MT2A, ITGA2, RPS8, PTPRK, ACTG1, MUC17, PATJ,
LOC102724023, LAMA4, TMSB10, RPS6, GRIN2B, ONECUT3, RNF217, EXT1, SH3D19, GCC2, LMNA, GOLGB1, AGR2, POTEF, FTL, KTN1, SVIL, TPM4, EGFR, MUC5B, AHNAK, CALB1, HMGA1, RIN2, SOX4,
PHLDA1, SLC35F3, P4HB, TMEM165, B4GALNT3, HSP90AA1, LGALS3, AKAP9, ASPH, PTPRR, GBE1, NALF1, ATP5F1B, MARCHF3, TFF1, UBXN4, BPTF, N4BP2L2, KRT19, S100A10, ST3GAL1, ZFP36L2, TRIM2, PPDPF, NAB1,
TUBB4B, LAMC2, TMEM45B, MED13, BACE2, FERMT1, AHI1, FHL2, PKM, PPP3CA, SERPINB1, PRSS3, TUBA1B, MT1X, MUC13, CCND1, HERC4, EMP1, ERC2, PERP, EGLN3, PPARD, ATXN1, DSG2, SBF2
